Organism: Mus musculus
Source: Enrichr library Gene Perturbations from GEO
Set type: genes differentially expressed after knockdown, knockout, mutation or overexpression of the named gene
Resource: http://www.ncbi.nlm.nih.gov/geo/

Up-regulated or higher (295):
Ddx60 Fgfbp1 Rimkla Unc5b Gss Sct Ank Scin Ndrg1 Pck1 AI747448 Gpx4 Bhlhe40 Pdk4 Rab9 Grhpr Sult1d1 Vdr Cimap1b Degs2 Rorc Adh5 Cth Cd8b1 Eno3
S100a6 Ang2 Lamb3 Slc47a1 Ethe1 Mogat2 Rbp2 Vldlr Scp2 Ech1 Ttc3 Aldh1a1 Fcrla Aldob 2410022M11Rik Fmo5 Nat8 6030499A19RIK Cidec Ndrg2 Pgm2 Selenbp2 Cyp4b1 Ifi27l2b 0610005C13Rik
Slc25a13 Tsc22d1 Enpep Ifi27 Cyp2d26 Adck5 Slc35e3 Erdr1x Mep1b Mir22hg Gbe1 Zyx Oas1f Tdrd7 Slc1a4 Gin1 Gprasp2 Xpnpep2 Gpi1 AA986860 Ces2e Ces1d Apol9a Tgoln1 Gpt
Pdcd2 2510042O18Rik Pgap4 Hcst Nqo1 Cmtm8 Ace2 Slc52a2 Ddrgk1 S100a9 Immp2l Fth1 H2-T23 Fgb Fabp2 Ostm1 Clca1 Ctla2b H2-Q5 Akr1c14 Hsdl2 Aldh1a7 Slc22a4 Proc Edn2
Treh Atp1a1 Cyb5a Nceh1 Oas1a H2-Q7 Cyp2c55 Amn Gstk1 Prap1 Lrrc19 Lsr H3f3a Ei24 Tcf23 Iqcg Ambp H2-Q2 Chchd2 Klk1b5 Ang4 Plin2 St3gal5 Hyi Crip1
Cyp2d10 Slc6a14 Sval1 Selenop Or6n2 Akr1c19 Upb1 Hsd17b4 Hagh Abcb9 Fabp1 Abcb4 Afm Cfb Ttc4 Lypd8 Prss23 Acaa2 Nts Gclc Apol9b Ugdh Acsl3 Slc37a2 Mep1a
Lipo1 Inppl1 Plbd1 Pmaip1 Polr1c Gsta1 Myom3 Aldh6a1 Apoc2 Msrb2 Sult1c2 Ctla2a Best2 Echdc3 Tmigd1 Pgrmc1 Ugt2b5 Cmbl Clps Pheta1 Ephx2 Mt1 Tmem254 Acy3 Flrt3
Cyp3a13 Bok Cubn Ndfip2 Hmox1 Stk25 Macrod1 H1f2 Acadvl Khk Acaa1b Maoa Rab7b Chmp2b Zswim7 Mst1 Creb3l3 Mptx1 Cobl Pah Trpv6 Egfbp2 Acot1 Fbp1 Angptl4
Phyh Reg4 Apoh Plekhg6 Dpyd Slc40a1 Ang St3gal1 Mtarc1 Vezf1 Lrmda Selenbp1 Mgat5 Errfi1 Serpinb5 Ugt2b37 Ca1 Mt2 Cdkn2b Ehhadh Phyhd1 Zfp768 Slc3a1 Grcc10 Dpep1
Or5w20 Ces1g Maob Ighg Acsm3 Sema7a Cd63 Slc46a3 Calml4 Gipc2 Cyp4f14 Aldh3b1 Rpl8 Etfa Hao2 Bnip3 Defa-rs2 Guca2a Mmp10 Ehd1 Galt Mybpc2 Fahd1 Cbr1 Sqor
Defa-rs10 Edf1 Ang3 Actr3 Cgref1 Cipc Tinag Nat8f5 Abcg2 Hepacam2 Rfk Rab11fip3 Gstm3 Hkdc1 Itm2b Bkgd Esm1 Ccng2 Sult1a1 Slc34a1 Ctsl Acadm Vmn1r47 Tmem117 Aoc1
Tpt1 Cbr3 Pls3 Retsat Slc41a3 Sycn Ca2 Slc16a9 Entpd5 Slc51a Prxl2b Sec24c Tmem43 Rep15 Hc Gsta2 Anxa13 Cat Tnfrsf17 Mmp15

Down-regulated or lower (305):
1810010H24Rik, 4930448D08Rik, A030001D20Rik, Abhd17a, Acta2, Adcy4, Alg8, Alpl, Alyref, Aqp4, Arhgap8, Asf1b, Asns, Atic, Aurka, Aurkb, AW112010, B3galt5, B4galt4, B9d1, Batf2, BC030867, BC117090, Bcl2l15, Bex3,
Birc5, Bub1, C1qc, C2cd4b, C3, Card14, Cavin2, Ccdc159, Ccdc80, Ccl11, Ccl17, CCL21C, Ccl4, Ccl6, Ccl9, Ccna2, Ccnb1, Ccnb2, Ccnd1, Cd163, Cd209f, Cd74, Cdc20, Cdc42ep3, Cdca3,
Cdkn2c, Cdkn3, Ceacam18, Cebpd, Celsr1, Cep15, Cep55, Cfd, Chchd6, Chil3, Cks1b, Cks2, Cnn1, Cnn3, Coa4, Commd10, Cpne2, Creld2, Csf1, Ctps1, Cxcl10, Cxcl9, Cyp2d34, Daglb, Dapk2,
Dbil5, Dcn, Ddx39a, Depdc1b, Dhodh, Dnase1l3, Dnph1, Duox2, Duoxa2, Dynlt1f, E2f4, E2f8, Ecscr, Elf3, Emc3, F13a1, Fam162b, Fbln1, Fcer1g, Fcgr4, Fes, Ffar4, Foxm1, Galnt16, Gbp2,
Gbp2b, Gcat, Gfpt2, Gfra3, Gm10101, Gm11545, Gm14326, Gm8096, Gmppa, Gpc3, Gpr160, Gpx2, Grhl1, Gstm5, Gtse1, H2-DMb1, H2-Q8, H2ac13, H2ac15, H2ac4, H2ac8, H2ax, H2bc1, H2bc12, H2bc14,
H2bc26, H4c14, H4c6, Haspin, Hebp2, Hk2, Hnrnpl, Icam1, Ido1, Ifi47, Ifitm3, Igtp, Iigp1, Il18, Il18bp, Il22, Il33, Incenp, Iqgap3, Irf8, Irgm2, Isyna1, Kif18b, Kif20a, Kif22,
Kif4, Kifc5b, Lap3, Ldah, Lgals1, Lims2, Lmnb1, Lmod1, Lncbate1, Lockd, Lpcat2, Lrg1, Lrrc3b, Lsm5, Ly6a, Ly6c1, Ly6c2, Ly6f, Ly86, Lyve1, Mad1l1, Mcm2, Mfap4, Mfsd2a, Mgp,
Mif, Mki67, Mlkl, Mns1, Mrgprf, Msln, Mxi1, Myl9, Nat3, Ncapd2, Ncapg, Ncf2, Nfil3, Nkd1, Nme1, Nmral1, Nnmt, Nod1, Notch1, Nsg2, Nsl1, Nusap1, Ogn, Or5w18, Oscp1,
Pafah1b3, Pclaf, Pcolce2, Pcp4, Pdlim3, Penk, Pf4, Pgs1, Phgdh, Pkp1, Pla2g12b, Pla2g2d, Pla2g5, Plagl2, Plch1, Plet1, Plin4, Plk1, Pmf1, Prc1, Prim2, Prmt5, Prss27, Psat1, Psmb8,
Psmb9, Rab6b, Ranbp1, Rdh16, Reg3a, Reg3b, Reg3g, Retnla, Rgn, Rgs1, Ripk3, Rmrp, Rpa3, Rpl14, Ruvbl2, S100a11, Saa1, Saa2, Saa3, Sack1d, Sapcd2, Scart1, Scgb3a1, Scn3b, Sdf2l1,
Selenoh, Serinc2, Serpina3g, Sf3b4, Sgo1, Slc25a28, Slc2a4, Slc2a6, Slc5a9, Smtn, Snhg18, Snrpe, Socs1, Socs3, Spc24, Sprr1a, Srl, Ssbp4, Stat1, Sting1, Stom, Syce2, Tedc1, Tgtp1, Tifa,
Tk1, Tln2, Tmc5, Tmem107, Tmem37, Tnfsf10, Tnnc2, Tomm6, Tpx2, Traip, Trim15, Trim47, Trnp1, Ttc39a, Tuba1a, Tyms-ps, Ube2c, Ube2s, Urah, Vstm2l, Wdfy1, Wnt2, Wtip, Rad51, Zc3h12a,
Zfas1, Zfp469, Zfp511, Zwilch, Zxdb

Set: Il10 KO mouse GSE39859 sample 1098
Study: GSE39859
